Experiment: XBP1 OE MOUSE GSE46178 CREEDSID GENE 300 DOWN
Species: Mus musculus (genes given as human orthologs)
Database: ChEA3 benchmark signatures
Content: genes that go down after a single transcription factor is knocked out, knocked down or overexpressed (GEO study)

Genes (289):
ABCA1, ACADVL, ACAT1, ACAT2, ACO1, ACO2, ACOX1, ACSL1, ACSS2, ADH5, ADIPOQ, ADIPOR2, ALDOA, ANXA1, AOC3, AP3S1, APLP2, APMAP, ARPC2, ASPN, ATP5F1A, ATP5F1B, ATP5F1C, ATP5F1D, ATP5PB,
ATP5PD, ATP5PO, ATP6V1A, BASP1, BCKDHB, BGN, BNIP3, BTG1, C1QBP, CALD1, CALM2, CAPZA2, CAT, CAV1, CAV2, CAVIN2, CBX4, CCDC80, CCNI, CCT5, CD36, CDH11, CDKN2C, CDSN, CEBPA,
CEP20, CFD, CIDEC, CLTC, COL15A1, COL4A1, COL4A2, COL4A5, COL5A2, COX4I1, COX5A, COX6B1, COX6C, COX7A2, CPE, CST3, CTSA, CYC1, DAG1, DBI, DCN, DECR1, DGAT1, DGAT2, DLK1,
DNAJC15, DPT, DYNLRB1, DYNLT3, ECH1, ECHDC1, ECHS1, EGLN1, EGLN3, EID1, EIF3F, EIF4A2, EMC2, ENPP2, ESD, ETFA, ETFB, F2R, F3, FABP5, FADS1, FAM117A, FASN, FBN1, FDX1,
FN1, FNTA, FSTL1, G0S2, GARS1, GAS1, GHITM, GHR, GPC4, GPCPD1, GPD1, GRB14, GRINA, GSTO1, GYG1, H2BC13, H2BC4, HADH, HADHA, HADHB, HCFC1R1, HIBADH, HIGD1A, HINT1, HMGCS1,
HMGN1, HMGN3, HSD11B1, HSP90AA1, HSP90AB1, HSPD1, HSPE1, IDH1, IDH3A, IDH3B, IRS1, ISLR, ITGA6, ITM2B, ITPK1, JUND, LAMTOR1, LDHA, LDHB, LIAS, LONP1, LPCAT3, LPL, LRRC58, LUM,
MALAT1, MAOA, MAP2K1, MARCKS, MATR3, MBNL1, MDH2, ME1, MGST1, MKNK2, MLF2, MMD, MMP14, MMP2, MPC2, MRPL12, MRPL45, MRPS6, MTX2, NDRG1, NDUFA10, NDUFA13, NDUFA3, NDUFA6, NDUFA9,
NDUFAB1, NDUFB10, NDUFB3, NDUFB4, NDUFB5, NDUFB6, NDUFB8, NDUFB9, NDUFC2, NDUFS1, NDUFS2, NDUFS5, NDUFS7, NDUFS8, NDUFV1, NDUFV2, NPTN, OLFML2B, OXCT1, PAIP2, PANK3, PARK7, PCOLCE, PDCD5, PDHB,
PDK4, PFKL, PGRMC1, PHB2, PICALM, PIGP, PIGQ, PISD, PLAAT3, PLIN2, PNPLA2, POLR2M, POSTN, PPA1, PPP1CC, PPP1R3C, PPP2R5A, PRKACA, PRXL2A, PSMA1, PSMA4, PSMB7, PTMA, PTN, RAB1B,
RAB9A, RAN, RAP1B, RBBP7, REEP6, RETN, RGS2, RHEB, RHOB, RND2, RPS10, RPS24, RTN4, SCP2, SDHA, SDHB, SELENBP1, SELENOP, SERPINE2, SERPINF1, SH3BGRL, SLC25A3, SLC25A39, SLC25A4, SLC25A5,
SLC2A4, SNCG, SNRPE, SPARCL1, SPTBN1, STARD7, SUCLA2, SULF2, SUMO2, SUN2, SYAP1, TALDO1, TIMP4, TKT, TMBIM6, TMSB4X, TOB1, TOMM20, TPI1, TPM4, TUBA1A, UBC, UCP2, UNC119, UQCRB,
UQCRC1, UQCRC2, UQCRFS1, VCAN, VCL, VDAC1, VDAC3, VIM, VLDLR, YBX3, YWHAB, YWHAE, ZFAND5, ZFP36L1
